Organism: Homo sapiens
Source: Enrichr library L1000 Kinase and GPCR Perturbations
Set type: genes differentially expressed after knockdown, knockout, mutation or overexpression of the named gene
Resource: https://clue.io/

Up-regulated or higher (300):
UCP1 LOC100130741 NF1 ZNF394 ARSD GYPE ZFYVE26 SEPTIN2 PLCB3 MBL1P RPAP2 SKIL FBXO38 CDK17 PLEKHG3 R3HCC1L RRP12 HCG4B STK38 LY6G6D TAS2R1 PLA2G2F USB1 F9 ARL15
ADD2 GTPBP2 FLOT1 SUMO4 ABCA2 DNAH6 SLC2A11 NEUROG1 PSG4 OR3A1 VPS45 LPCAT4 SCYL2 ZNF549 TCFL5 SLC39A9 ABCG5 ZNF75D MECR TAF1 IL4R LINC01558 ZNF614 UBR2 S100A5
ITSN1 SLC2A6 SENP5 PIGL NR6A1 TBC1D2B HNRNPUL2 C8orf44 TAF5L HCRTR1 DCX TAF13 ADRA2B SMAD5-AS1 HCN4 TNFRSF10D APCS CSF2 EPB41L4A-DT SSH3 ALX4 TULP2 NEUROG2 H6PD KIAA1654
WDR7 PLXNB1 CFAP70 CCDC40 PPP1R13B EDN3 PIP5K1A P2RY4 ULK1 CPLANE2 ZNF749 ICAM1 TAAR5 ONECUT1 WNT3 ITGA2 SNAPC4 SRD5A3 MVK H4C13 RPS6 CYSLTR2 POM121L2 APAF1 IFT54
DSTNP2 ZKSCAN4 PDIA5 GRIN2C TEX28 GPLD1 KMT2D COQ8B CACNA1G HEYL RIMS2 TACR3 PIK3R3 TUBB7P LOC100131510 EPHB2 GHRHR FRYL ZNF440 PSME3IP1 MYCNOS TPI1 RBM41 SENP7 ABO
TBX5 ZFTRAF1 RNF39 PCDHB12 POLD3 ZNF221 TOX4 MBD1 ZNF224 XIAP KIR3DS1 KCNJ9 OR7E19P BRSK2 ZNF223 ETV3 SRR ZSCAN9 TSPOAP1 DLK2 TARS2 DLG3 SLC1A7 FBXW10B RASA2
AFDN FBXL12 FAM89B PRDM10 RAPSN ZNF768 KLHDC3 CACNA1C CARD9 TBXA2R TSSK1B FSCN2 HFE KCNC3 TLK2 LUZP1 LATS1 PRAMEF12 PLA2G4A KCNQ4 RUNX1 ZNF214 CUL3 CAT USP46
PRRC2A GPATCH2L PARP8 GBX2 H2BC15 AFP LOC100507164 LMX1B CDK13 IL26 USP5 SPATA31F2P PTPRO CLDN11 CNOT4 DOP1B NPHP1 RASAL2 CIITA ARHGEF4 FBXO21 ACOT11 KRT37 ZNF322P1 TAS2R9
FETUB METTL8 DNAJC28 ALDH1L1 TMEM50B CADM3 CSPP1 ENSA TAS2R3 MAPK4 ABCC10 YY2 ZNF79 GPR68 ACE LRRTM2 CFHR2 APOBR DRD2 CPSF4 KCNN3 MATN1 SLCO1B1 PBX3 CAPN2
ELP6 DLGAP4 PLXND1 SLC22A2 F11 MC5R SPIN2A PDGFB SIRT5 PACS1 CYP2E1 POU4F3 MPIG6B SIK2 CASS4 WASHC4 EVI5 GLT8D2 DRICH1 RXFP3 WSCD2 GRM8 CHRM3 THRA BMPR2
SHC3 NFATC4 PRY LLGL1 CDC14A RGS11 TXNRD2 SMURF1 ENTREP2 POU6F2 VPS53 WDR55 SRPK1 B3GALT1 HES2 ACVR1B PTPRT NEK11 GBX1 DCSTAMP P2RY10 MYH15 ZNF345 CCDC57 LPAL2
GPR50 RREB1 NCS1 RUNDC3A ERC1 TUB CSF1 CDON CFHR4 PLPPR3 TBX1 MEA1 PPIB IRX5 TMEM212 CUL9 DDO ZIM2 STX6 DHX16 ZNF550 KCNA6 MANEA PGLYRP4 WDR41

Down-regulated or lower (300):
AARS1 ABCB4 ABCB7 ABCB8 ABCD4 AFTPH AKR1A1 AKR7A2 ANAPC1 ANKMY1 AP2S1 APBA3 APPL2 ARHGAP19 ASB1 ATP5F1B ATP5MC3 ATP5PO BIN3 BIRC5 BLMH BOLA1 BTN1A1 C11ORF48 C12orf43
C1D C1orf174 C22orf46P CACNG1 CACYBP CAPN10 CCDC25 CCNJ CD320 CD81 CDC20 CDC25B CDCA8 CDK16 CDK2AP2 CENPF CHRNA6 CIAPIN1 CKS1B CLCN5 CMC2 CNOT9 COTL1 COX10 COX8A
CPLX2 CPSF6 CUBN CUTC CYP2A7P1 DCAF11 DCTN2 DDX28 DDX39A DDX54 DENND1B DHX58 DNAJC22 DPAGT1 DPF3 DRG1 DYNC1LI1 EEF1G EHMT1 EIF2B1 EIF3F ENTPD2 EPHX3 ETV1 EVI2B
EWSR1 EXD2 EXO1 F10 FAM110D FAM50B FBXL15 FCF1 FGB FGF18 FGG FHIP2B FOXM1 FRG1 FZD7 GABPB1-IT1 GADD45GIP1 GARS1 GCH1 GDF15 GFRA2 GJB1 GLUD2 GMPPA GPR135
GRPEL1 GTSE1 H2BC14 HAUS4 HAUS5 HDDC2 HGH1 HIF1AN HKDC1 HMG20A HMGCS1 HMGXB4 HSPA9 HTR1D IDE IL22 IMPDH2 ISCU ITGAE JPT1 KATNA1 KBTBD11 KBTBD2 KHDRBS3 KHK
KLF12 KPNA2 KRABD4 LAMA2 LANCL2 LARP4 LETM1 LGALS8 LHPP LMCD1 LRRC20 LSM14A LSM3 LSM4 LYZL6 MDH2 MDM4 METTL2B MIOS MLEC MPL MROH9 MRPL12 MRPL23 MRPS31
MTMR6 MTPAP MUL1 MUSK NAA60 NCAPH NCOA1 NCOA3 NDC1 NDST4 NFKB2 NHEJ1 NIPSNAP1 NOP56 NXT1 OAZ1 OGG1 OTUD3 OXA1L PAFAH1B3 PANK4 PAPOLA PCF11 PCIF1 PCNX2
PDCD2 PDIA6 PDSS1 PEPD PGK2 PHGDH PIK3C2G PIMREG PIWIL2 PLCE1 PLK4 POLDIP3 POLQ POMT1 PPFIA3 PPP1CC PPP2CB PPP3CB PPP4R2 PRDM16 PRMT5 PSMA7 PSMB1 PSMD8 PSMG2
PTPN12 PTTG3P PXMP2 PYGL QSER1 R3HCC1 R3HDM1 RAD9A RASSF4 RBM34 RBP3 RCAN3 RCOR3 RETREG2 RIF1 RNASEH2A RND1 RPL13A RPL15 RPL23AP32 RPL30 RPLP0 RPS10 RPS13 RPS15
RPS20 RPS27 RPS29 RTCB RXRG S100A4 SBNO1 SCFD1 SDHA SDHB SENP3 SEPHS1 SETD1A SFSWAP SIGIRR SLC25A10 SLC35F6 SLC39A6 SLC4A4 SLC68A1 SLC9A7 SLCO5A1 SNRPA SNRPB2 SNRPD3
SNRPE SOX12 SP140 SP3P SPCS1 SPINT2 SSR3 ST8SIA5 STAMBP SURF1 SVEP1 TADA3 TAX1BP3 TCF3 TEX261 TFE3 THAP7 TIAL1 TIMM17B TMEM238L TPT1 TRAIP TRPC4 TSPAN4 TXNRD1
TYMS TYW1 UBR7 UCN UPF3A UQCR10 USP21 USP3 VGLL3 VPS35L VPS54 WDR12 WDR59 WDR82 XYLT1 ZBP1 ZDHHC18 ZDHHC4 ZFP36L1 ZMYM3 ZNF268 ZNF282 ZNF3 ZNF7 ZNF783

Set: P2RX4 knockdown 96h A549
